Gene set: AT7519_NCI-H1573
Species: Homo sapiens
Database: Harmonizome dataset Tahoe Therapeutics Tahoe 100M Perturbation Atlas
Description: AT7519 perturbation in NCI-H1573 cell line (Tahoe Therapeutics)
Set type: drug perturbation
Association: gene-drug perturbation associations by differential expression of gene following drug perturbation
Measurement: gene expression by RNA-seq

Increased expression (100):
EGFR, SLTM, CEMIP, TBC1D22A, PITPNC1, DOCK5, INTS6, PDE4D, SMAD3, SHANK2, ELL2, AGO2, DSCAM, SEMA3C, HIVEP2, RNF213, GRAMD1B, SMYD3, TRAPPC9, PPP6R3, HOMER1, AHNAK, STAT1, PM20D1, EFNA5,
BCAR3, SP100, AGAP1, HSPA8, NR3C1, EPAS1, RAD51B, NR4A3, DYNC1H1, MYH9, LGALS12, DOCK1, SMOC1, PLEC, FZR1, MYOF, ATP1B3, CES1, NTSR1, LRBA, NPAS2, PIK3R3, ARIH1, PAPOLA, BMP6,
SAMD4A, SEMA4B, NFAT5, RALGAPA2, RUNX1, IGF1R, LMO7, RERE, SHB, HUWE1, KCNMA1, MKI67, EYA2, ANO6, EXT1, PRKCE, ARB2A, HERC4, RALGAPA1, OAS3, OGT, VPS13B, NCOA3, HDAC4, NSUN6,
ZSWIM6, ABTB2, SEPTIN9, MYO1E, USP9X, MIPOL1, SRGAP1, TLE4, PABPC1, KIAA1217, VOPP1, NR4A1, PTPRN2, AEBP2, MACF1, LPP, SRRM2, THSD4, CRIM1, NFKB1, MAP7, CTTN, MTHFD2L, TOP1, FBXL17

Decreased expression (100):
- GAPDH (glyceraldehyde-3-phosphate dehydrogenase)
- TMSB10 (thymosin beta 10)
- MT2A (metallothionein 2A)
- FTL (ferritin light chain)
- CEACAM6 (CEA cell adhesion molecule 6)
- ERO1A (endoplasmic reticulum oxidoreductase 1 alpha)
- PTMA (prothymosin alpha)
- ACTG1 (actin gamma 1)
- EGR1 (early growth response 1)
- TPT1 (tumor protein, translationally-controlled 1)
- S100A10 (S100 calcium binding protein A10)
- CEACAM5 (CEA cell adhesion molecule 5)
- SEC61G (SEC61 translocon subunit gamma)
- LAMC2 (laminin subunit gamma 2)
- CST3 (cystatin C)
- CD55 (CD55 molecule (Cromer blood group))
- NDRG1 (N-myc downstream regulated 1)
- HSP90B1 (heat shock protein 90 beta family member 1)
- RPL35A (ribosomal protein L35a)
- PHLDB2 (pleckstrin homology like domain family B member 2)
- RPS3 (ribosomal protein S3)
- TXNRD1 (thioredoxin reductase 1)
- CALM1 (calmodulin 1)
- KRT7 (keratin 7)
- CYP24A1 (cytochrome P450 family 24 subfamily A member 1)
- SLC38A1 (solute carrier family 38 member 1)
- PKM (pyruvate kinase M1/2)
- RPL37A (ribosomal protein L37a)
- CXCL8 (C-X-C motif chemokine ligand 8)
- LDHA (lactate dehydrogenase A)
- S100A11 (S100 calcium binding protein A11)
- LOC112694756 (uncharaterized LOC112694756)
- MYL12A (myosin light chain 12A)
- RPS6 (ribosomal protein S6)
- RPLP1 (ribosomal protein lateral stalk subunit P1)
- RPS25 (ribosomal protein S25)
- S100A9 (S100 calcium binding protein A9)
- ENO1 (enolase 1)
- S100A6 (S100 calcium binding protein A6)
- HSPA5 (heat shock protein family A (Hsp70) member 5)
- RPL11 (ribosomal protein L11)
- TPM4 (tropomyosin 4)
- RPS12 (ribosomal protein S12)
- IFI6 (interferon alpha inducible protein 6)
- RAB27B (RAB27B, member RAS oncogene family)
- RPL31 (ribosomal protein L31)
- HMGA1 (high mobility group AT-hook 1)
- AKAP12 (A-kinase anchoring protein 12)
- RPS8 (ribosomal protein S8)
- RPL12 (ribosomal protein L12)
- PTPN12 (protein tyrosine phosphatase non-receptor type 12)
- EIF1 (eukaryotic translation initiation factor 1)
- CAV1 (caveolin 1)
- RPS24 (ribosomal protein S24)
- TMEM165 (transmembrane protein 165)
- ZMYND8 (zinc finger MYND-type containing 8)
- RAB7A (RAB7A, member RAS oncogene family)
- RPLP2 (ribosomal protein lateral stalk subunit P2)
- SCD (stearoyl-CoA desaturase)
- S100P (S100 calcium binding protein P)
- LRRFIP1 (LRR binding FLII interacting protein 1)
- RPS23 (ribosomal protein S23)
- KRT19 (keratin 19)
- RPS17 (ribosomal protein S17)
- IER3 (immediate early response 3)
- RPS27A (ribosomal protein S27a)
- RPS21 (ribosomal protein S21)
- CSTB (cystatin B)
- RPL34 (ribosomal protein L34)
- PDIA3 (protein disulfide isomerase family A member 3)
- RPS29 (ribosomal protein S29)
- GNAS (GNAS complex locus)
- ATF4 (activating transcription factor 4)
- PFN1 (profilin 1)
- ANXA2 (annexin A2)
- LAMA4 (laminin subunit alpha 4)
- RAB1A (RAB1A, member RAS oncogene family)
- CAV2 (caveolin 2)
- PERP (p53 apoptosis effector related to PMP22)
- RPL23 (ribosomal protein L23)
- RPL37 (ribosomal protein L37)
- UQCRB (ubiquinol-cytochrome c reductase binding protein)
- ATP1B1 (ATPase Na+/K+ transporting subunit beta 1)
- YWHAZ (tyrosine 3-monooxygenase/tryptophan 5-monooxygenase activation protein zeta)
- SERF2 (small EDRK-rich factor 2)
- MYL12B (myosin light chain 12B)
- AKR1C1 (aldo-keto reductase family 1 member C1)
- RPS19 (ribosomal protein S19)
- NUCKS1 (nuclear casein kinase and cyclin dependent kinase substrate 1)
- PHLDA1 (pleckstrin homology like domain family A member 1)
- POTEF (POTE ankyrin domain family member F)
- CIB1 (calcium and integrin binding 1)
- LANCL2 (LanC like glutathione S-transferase 2)
- SLC7A11 (solute carrier family 7 member 11)
- BTG1 (BTG anti-proliferation factor 1)
- RAPGEF2 (Rap guanine nucleotide exchange factor 2)
- RPL36A (ribosomal protein L36a)
- RPS27 (ribosomal protein S27)
- ARPC1B (actin related protein 2/3 complex subunit 1B)
- RPL36 (ribosomal protein L36)
